BRD-K66792149_-666_MCF7_24.0_h_11.1_um
Homo sapiens, Harmonizome dataset LINCS L1000 CMAP Signatures of Differentially Expressed Genes for Small Molecules

Set type: small molecule perturbation
Association: gene-small molecule associations by differential expression of gene following small molecule perturbation
Measurement: gene expression by L1000 assay

Increased expression (110):
1060P11.3, ABCC3, MID1, CAPN2, PDLIM1, KCNJ15, UPP1, RGCC, ANXA4, ALDH3A1, ASNS, SFTPB, MMP7, SOX4, CTSL, AKR1C2, EMP1, CST6, RAI14, TXN, KRT6A, RNF128, DUSP4, PPARG, PLAU,
SMAD3, TIPARP, SLC7A11, G6PD, ID1, GADD45A, LAMB3, BHLHE40, ITGB6, CSTA, PIR, PPP1R15A, DKK1, SPRR3, TKT, GPR87, TNFAIP3, MCL1, PYGB, SAT1, TRIM16, ATP1B1, TM4SF1, DUSP5, FOSL1,
THBD, SERTAD2, ABHD4, GPX2, KLF6, JUN, JAG1, RAP1GAP, PMEPA1, NFKBIA, PSAT1, GCLC, CDKN1A, NTRK2, GPNMB, CDK7, KRT17, AKR1C1, ZFAND5, SIK1, SEPTIN10, HMOX1, CD44, KRT13, AKR1B10,
TGFA, TES, LMNA, ABLIM1, KLF4, AMIGO2, LY75, SFN, LYST, TSKU, GCLM, F2RL1, RELB, PSD3, NAMPT, LAMC2, AHNAK2, TXNRD1, S100A2, PGD, KLF9, FOSL2, CYP1A1, CD40, SQSTM1,
STX1A, TBX3, KRT6B, NQO1, HOMER3, MAFF, PALLD, RBMS1, ATF3, ZYX

Decreased expression (122):
DSCC1, LTF, ISOC1, ASPM, TBC1D31, MAD2L1, IFITM1, AGR2, MELK, CA12, NUCB2, HMMR, DHFR, TFPI2, ASF1B, C3, SPRY1, SCGB2A1, CP, KPNA2, ESR1, ASRGL1, CKAP2, C14orf132, RRM1,
CDK1, PBK, POLR2L, E2F8, TPX2, TFF3, MCM10, SCGB1D2, EVL, ASCL1, KIF4A, FUT8, GINS2, DHCR24, PRKAR2B, XBP1, NDC80, TRPS1, DLGAP5, PLK1, BUB1, BIRC5, BCL2, PTP4A2, CELSR2,
AURKB, GHR, UBR7, SUB1, H2AX, MUC1, NPY1R, NHERF1, SMC4, LOX, TRMT5, SPC25, SPDEF, CENPA, KIF11, IGF1, SEC14L1, CCNF, DTL, RACGAP1, EED, LRIG1, GTSE1, TOP2A, CENPE,
PSRC1, CDKN3, CENPU, HMGB2, CCNA2, IL17RB, TPBG, SPAG5, CFB, RRM2, TYMS, MKI67, FEN1, HMGN3, SNRNP25, TSPAN4, UCP2, NCAPG, GALNT6, MCM3, TTK, CD14, FANCI, NUSAP1, KIF2C,
GET1, ADCY1, FBP1, KIF20A, IQGAP2, VRK1, ZWINT, TSPAN13, CDC25A, ANPEP, PXDN, C6orf62, SCGB2A2, KIF14, MEIS2, MYB, ATAD2, PCLAF, TXNDC9, SLC27A2, PEG10, UBE2C
